# Vincamine

Organism: Homo sapiens
Source: Enrichr library LINCS L1000 Chem Pert Consensus Sigs
Set type: genes differentially expressed after treatment with a drug or compound
Resource: https://maayanlab.cloud/sigcom-lincs/#/Download

Up-regulated or higher (247):
ANPEP, KCTD14, SPP1, GSPT2, SFTPC, TGFBR3, RBM26, RFTN1, ELF5, PIK3C2B, IL27RA, SLIT2, SASH1, FBXO5, NUCKS1, STK17A, CR2, CRYAB, ANK2, SLC6A8, MYBL1, UGT2B28, MSL2, GREM1, RRAS2,
TNFAIP8, LPL, CHRDL1, CXCL14, PCP4, PON3, ZNF329, SUV39H1, SFRP1, DPYD, EEF1A2, MEST, IRX5, MTRR, MGLL, POLE2, FGFR1, EXT1, CCL8, TIAM1, ZNF217, ZNF611, IL32, PTX3, PRR11,
NXPE3, PDZK1, ZNF721, MYBPC1, BMPR1A, PAPSS2, PNMA8A, ENPP2, HHEX, TFF1, SORL1, FABP7, IL11RA, KDM6A, SGCE, WDTC1, NLGN4X, FRZB, TFF3, GREB1, CA2, FNBP1, PSIP1, NKX3-1, LSM5,
GSTT1, SLC43A3, KLK5, RLN2, FASTKD3, GTSE1, DOK5, SCGB2A1, WASHC4, PEG10, ADGRG1, EMX2, TFAP2C, GUCY1A1, FABP4, TMEM87A, TOP2A, ACTA1, CRABP1, NSG1, NR1H4, BCAM, MAB21L1, TUBB2B, DDAH1,
ITIH5, ST6GALNAC5, LY6E, BHLHE41, RRM1, ATP8B1, ELOVL2, MAMLD1, SLC34A2, DLK1, TARP, FOXM1, RTN1, AQP3, HACD2, ADGRG6, BAD, CRYBG1, HOXD1, PLAAT3, SEZ6L2, PXDN, ZNF107, OXTR, SYNM,
DPP4, CD44, CCL2, RET, DENND1B, SERPINE2, PTK6, KRT7, EIF1AX, PLIN2, IGFBP4, ADRB2, THBS1, AZGP1, WT1, CAVIN3, NOL11, TPBG, PAFAH1B1, HSPB7, SKP2, CDH2, TGFBR2, TLE4, RUFY3,
FHL1, CREB1, PDZK1IP1, MBP, NOTCH2NLA, KRT8, ASPM, HOXC6, PHACTR4, DTL, USP7, KIF11, NNMT, EXOSC2, ABCA3, ZNF180, TCF7, HOMER3, PLEKHJ1, SLC38A1, PUF60, BEX3, EFNA5, EGR2, CDH6,
LMNB1, MME, SALL2, CCDC91, ZNF43, POLG2, KRT2, FBXO11, ADGRG2, CD36, EIF2S3, TRIM14, LPCAT1, GAL, RTN2, MX2, NCAPD3, TFPI2, ASS1, FLT3, SELENBP1, CXCL12, PTHLH, TIMM9, TMEM176B,
CASP10, TFPI, CALML5, XYLT1, TRIM36, PPP2R3A, MB, PIP, NR2F6, NPY1R, PTN, PYROXD1, TM2D3, PTGER4, LGALS3BP, ARNT2, EFNB3, TIMP1, SLC39A8, SCGB2A2, ADRA2A, MFAP5, TM9SF3, SPON2, HBD,
SERPINA1, ESR1, CNOT2, P3H2, SPDEF, GALNT6, SMC1A, HEATR1, ALCAM, SCNN1A, TNNT1, MCUB, NOL3, RASSF2, ARMCX1, CCL19, FGF13, CKAP2, ARMCX2, RAD51AP1, SCGB1D2, CHGB

Down-regulated or lower (248):
ABCG1, ACO2, ACOT13, ACTA2, ADD3, AKR1B10, ALDH3A1, ALDH5A1, AP2M1, APOC1, APOE, APOL1, ARAP2, ARF4, ARL8B, ASAP2, ATF3, ATP6V1F, BAG2, BCAS3, BIK, BMP4, BPHL, BPI, BRD2,
BTG3, BTN3A1, BTN3A3, C1QTNF3, CARMIL1, CCL18, CD14, CD34, CD52, CD55, CD59, CD74, CDK5RAP3, CDKN1A, CEACAM6, CHIC2, CHMP5, CIAO3, CNN3, COCH, COL18A1, COL5A1, COL5A2, COL6A2, COX7A2L,
CRISP3, CRISPLD2, CRYL1, CSGALNACT1, CSRP1, CST7, CTH, CXCL1, CXCL2, CXCL3, CXCL5, CXCL8, CYP4F3, DCN, DDIT4, DNAJB9, DNAJC9, DPH2, DRC9, DVL3, DYNC1I1, EFNB2, EIF1AY, EIF4A3, ELOVL5,
ENC1, ENO2, F3, FCGR3B, FGFR3, FKBP11, FKBP1A, FOSB, GABARAPL1, GADD45A, GADD45G, GALNT12, GATA6, GBP2, GCLC, GFAP, GGA1, GIMAP4, GJA1, GLUL, GNA11, GPRC5A, GPX2, GRIA2, GZMA,
HDHD3, HEY1, HGS, HLA-DMB, HLA-DPA1, HLA-DQA1, HLA-DRA, HLA-DRB1, HLA-E, HPRT1, HSPA1A, HTRA2, ID1, ID3, IFT20, IGBP1, IL1RN, INHBA, JAG1, JUNB, JUP, KCTD5, KDM3A, KDM5D, KIFAP3,
KLF2, KLF9, KRT16, KRT17, KRT6A, KRT6B, KYNU, LAMB1, LCN2, LGR5, LMO4, LOX, LOXL2, LRBA, LRRC17, LRRC59, LTA4H, LYST, MAP1LC3B, MECOM, METRN, MICAL2, MMP11, MNAT1, MOSPD1,
MRPS16, NAXD, NEU1, NID2, NMRK1, NPRL2, NQO1, NR4A2, OSBPL9, OXA1L, P4HA1, PAK1, PAN2, PAPSS1, PDGFRB, PER1, PERP, PFKL, PFN2, PGD, PGGHG, PI3, PIK3R3, PILRB, PIR,
PLAU, PLBD1, PNKP, PPOX, PRKCH, PROM1, PSCA, PTGS2, RANBP9, RARRES1, REEP5, RGCC, RGS2, RHOB, RNF167, RPS4Y1, S100A2, S100A7, S100A8, S100A9, S100P, SAT1, SCD, SEC13, SERPINA3,
SERPINB1, SERPINB2, SERPINB6, SFN, SFRP4, SIK1, SIRT7, SLC23A2, SLC25A14, SLC2A10, SLC2A3, SLC37A4, SLC39A14, SLC7A7, SLPI, SMYD3, SNAP25, SPARCL1, SPRR1B, SPRR2B, SPRR3, SQSTM1, STAM, STOM, STX18,
SULF1, TCIM, TDO2, TKTL1, TM4SF1, TMBIM1, TMEM230, TMEM45A, TMPRSS4, TNFAIP3, TPCN1, TPM2, TPSAB1, TRIM29, TSPAN7, UAP1, UCHL1, UFC1, UPK1B, WIPI1, WLS, YPEL5, ZSWIM8
